Organism: Homo sapiens
Source: Enrichr library L1000 Kinase and GPCR Perturbations
Set type: genes differentially expressed after knockdown, knockout, mutation or overexpression of the named gene
Resource: https://clue.io/

Up-regulated or higher (300):
ID2B, CAPN9, ERC2-IT1, DYM, SARDH, PBXIP1, TBX1, EAPP, PSMD4, HDLBP, TBX4, COQ8B, PBOV1, TNKS, DNAJC4, ABCB8, PTPRR, CDK20, DOC2A, CDY1, GPATCH4, TTLL3, SPICE1, LINC00588, S100A5,
AKAP13, RUSF1, PHLDA3, RECQL5, FAM110D, FOXL1, TRAF2, PACSIN3, KCNC2, B3GALT5, RAB2A, CDKN2D, SOCS1, ADAMTSL2, ARHGEF15, RNF32, PKIG, LY6G6E, RIMS2, RFX3, GNRH1, CNNM2, AGFG2, SIX5, FN3K,
SCN7A, RAP1GAP, FOXD2, ZNF79, GRN, PLA2R1, GFRA2, KIFC3, RENBP, LFNG, PAPOLB, POLD4, CEP250, FAM86C1P, ACOT11, CPT2, TBC1D17, PKD2L2, CHN2, EPHB2, SCN1A, PNLIPRP2, SHC3, ADGRB3, RELB,
LOC257152, SLC15A1, RAB40A, MSC, SFRP5, PINK1, ANKS1B, LZTS1, NCOR2, SPATA31C2, HS3ST3B1, MGAT3, SHH, RABAC1, GNB5, NEU2, SGSM3, PYGO1, FAM162A, PLCH2, ECH1, MOS, SEMA3D, DVL3, PRLR,
CPEB3, DPYSL4, HIVEP2, ASCL2, ST3GAL2, MED8, FGF3, CYLD, VAX2, PDX1, HOXA6, IMPG1, TESPA1, CPVL, TNIP2, LOC100127886, MRPL44, ZNF224, ARHGAP1, PTH, MYO7B, KCNH4, SAA3P, TEX12, VPS39,
HAAO, PMVK, LINC03124, SH2D3C, LPAR4, NOX3, EFNA4, IGLV6-57, BTC, SIK2, MYCN, FLJ20712, LOC1720, SOX1, CBY1, FSCN2, RAB7A, SLC13A2, PSD, AGRN, ULK4, HBP1, ACOT8, KCNIP2, EDEM1,
C6orf47, DELEC1, THRA, NAGLU, SLC4A5, LAMB4, OR3A1, NR2F6, KCNK7, CT62, PPEF2, ZIC4, KRT3, PHF3, TRAPPC3, TSR2, MPIG6B, SLC6A2, GPR85, DCTN1, CAPN6, PFKFB2, C1QL1, PIGC, OR7A17,
NRTN, CEACAM21, AMBRA1, COL14A1, LOC100130354, PLOD3, ARAP1, RIN1, EVI5, CDHR5, AGBL3, SOX18, ABTB2, PCDHA2, ZNF355P, CACNA1B, IGH, GCM2, GRM5, ZPR1P1, GADD45GIP1, INPP1, DHRS12, STXBP2, OR7C1,
KLHL23, WDR25, PLEKHG6, HGD, SLC25A42, MYH14, LARGE1, CHRND, OR7A10, SLC38A3, MINAR1, PCDH11Y, GLRA3, ZNF471, CDHR1, TLL2, RBPJL, RBMXL2, HLA-DRB6, HHAT, GPX5, ATP2B3, STXBP3, RXRB, TNFRSF13B,
H4C7, CNTN6, TTC39A, IGKV1D-8, LAGE3, KCNJ13, CYP2R1, LAD1, KNL1, IGSF9B, SYT5, VENTXP1, DMC1, TAOK2, SMIM14, LOC100130741, AGPAT2, CHRNA2, THAP3, DRICH1, H2BC3, GPR32, ADGB, SEMA4G, COPG1,
P2RX2, PCYT1B, RASSF4, RERE, TM9SF2, LOC100294145, RPL39L, ARHGEF11, PCDH1, TLX2, TK2, XYLB, RAD21L1, IDUA, CACFD1, CFAP43, FFAR3, PDE7B, COLQ, NUMB, HCN4, TTC12, DNM1, SMPD2, STAMBPL1,
LRRC19, CIRSR, AVP, NPPA, ALPI, MAN1B1, CTSD, GP5, ZC2HC1C, CDX4, WIPF2, ZNF3, EGLN2, C2orf72, PACRG, PCDHA9, REPS1, TRIM15, RAB3GAP1, CAPN10, KDM8, MPV17, KRT19P2, MAGIX, NRDE2

Down-regulated or lower (300):
NCR1, HSPA8, EXOSC2, ADAM5, KIF4A, TRPM3, PWP1, LSR, CHAF1A, NUP188, RPS4X, C5AR2, DBT, CHAF1B, MPC2, CORT, RPL21, BID, NUP205, NEIL3, DNAJC8, SLC1A7, DSCC1, CLSPN, CEP41,
SLC22A2, NPY2R, EZH2, NSD3, COL19A1, MTMR8, CENPE, EEF1A1, PTCH2, SMC4, PPIA, GINS3, IFT56, CDC14A, PHTF2, AAK1, CDC25C, MCM10, AOC2, ZBTB14, CDC7, MAN1A2, AGRP, POLR1E, GDAP2,
RPS15A, RHO, NKX6-1, CCDC15, MEN1, CNGB1, PGS1, EXO1, ELK4, PRICKLE3, ATP6V0A2, PPWD1, PRIM1, BNIP1, ZC3H14, KIR2DL1, TMEM143, CHAT, ZNF221, CDC5L, ING2, SCN11A, WDTC1, SETD4, KIF2C,
SRRM1, RAB11FIP3, UTP14A, KRTAP2-4, GSTT4, HECW1, ERCC8, RAD54L, CHRNB3, AMOT, NDC1, FMO6P, DDX19A, ANK1, PA2G4, ZNF287, RPL41, SLC39A9, GCN1, FSHR, WASHC5, SRRT, CLEC4E, AMELY, ZBTB33,
GART, FXN, KHDC4, RPL30, BMP3, ITGB8, DGCR11, RAD51, HMG20B, PREX2, CENPA, CHRNA10, ZNF343, CCNA2, DDR1-DT, TBCA, GCNT4, RPSA, ADAM22, SAGE1, LOC441601, RPS14, CDCA3, HERC3, DDAH1,
RPS12, PRPSAP1, SRPX2, BTG4, CTCF, TRAPPC10, FOXN3-AS2, OR7A5, SLC30A5, NCAPH, GRK4, RPL17, MSH6, DEPDC1, EN2, CSNK1G1, YY2, STK4, HCFC1, NACA, CDCA8, GYPE, KNTC1, FANCA, EDRF1,
OR1G1, FCN2, SPRYD7, PSG11, KRTAP1-3, INCENP, DDO, ARHGAP11A, MYO3A, MYH15, DENND6B, TMPO, YTHDC2, DOCK5, OR1D2, RNGTT, INE1, CACTIN, BIRC5, HJURP, LINC00474, KNOP1, SLC25A30, WRNIP1, TSR1,
RPS15, FBXO21, RPS18, GPATCH2L, RPS10, RPA1, NEK2, EPS15L1, HCG4B, PKMYT1, SUMO2, TMEM109, MAGEC2, RBM19, TRIM23, LPAL2, CRX, DPF3, AGGF1, PARPBP, RPS24, ACTG1, MAPKAPK2, ARK2N, TFDP3,
BUB1, CANT1, IL1RAPL2, NDC80, CDC6, JPT2, RPL23A, RBBP9, CABP5, CDC23, POMT2, RPLP1, USP29, NCAPG, GMEB1, EMC1, MRPL46, CYLC2, NRAS, URB1, MELK, TIMELESS, OTUD4, FAM193B, RPL9,
RPS3A, MTNR1A, MTNAP1, IL12A, DIAPH2-AS1, TOE1, ANKRD40, STRN, TPT1, CCNB1, COX10, KLF12, NEMP1, KIF11, NUP54, RPL39, GLMN, NCAPG2, RPL27, BORA, NASP, CLCN4, RUNX2, SMCHD1, CDC25B,
KIF2A, GPR75, EPPIN, ARHGAP28, RPL12, TOP3A, RANBP10, RPS6, TNFRSF21, MAP7D3, RRP1B, PDE1C, COLEC10, METTL13, METTL4, C2CD3, RPS23, GIT2, TEX15, MC3R, BTF3, HAUS5, ZCCHC4, MKI67, TRMT1,
RUNX1, SPAM1, OCM2, NUP50, SMARCC2, SUMO4, CCDC87, CDC25A, TRIM10, ARMCX4, RPS27, EXOG, GYPB, ENOPH1, FRS3, CYLC1, UNC93A, SRSF1, GTSE1, DBF4B, RREB1, UBQLN3, AURKA, EFCAB14, TROAP

Set: BMPR1A knockdown 96h HT29
